Organism: Homo sapiens
Source: Enrichr library LINCS L1000 Chem Pert
Set type: genes differentially expressed after treatment with a drug or compound
Resource: https://clue.io/

Up-regulated or higher (33):
- ABR (ABR activator of RhoGEF and GTPase)
- ADAM17 (ADAM metallopeptidase domain 17)
- AGPAT1 (1-acylglycerol-3-phosphate O-acyltransferase 1)
- ANKRA2 (ankyrin repeat family A member 2)
- AP1M2 (adaptor related protein complex 1 subunit mu 2)
- AQP1 (aquaporin 1 (Colton blood group))
- ATG9A (autophagy related 9A)
- ATXN10 (ataxin 10)
- BCL7C (BAF chromatin remodeling complex subunit BCL7C)
- CAV2 (caveolin 2)
- CCHCR1 (coiled-coil alpha-helical rod protein 1)
- CCL18 (C-C motif chemokine ligand 18)
- CDHR1 (cadherin related family member 1)
- CEP104 (centrosomal protein 104)
- CORO1A (coronin 1A)
- CREB3L1 (cAMP responsive element binding protein 3 like 1)
- CRYGA (crystallin gamma A)
- CYP51A1 (cytochrome P450 family 51 subfamily A member 1)
- EI24 (EI24 autophagy associated transmembrane protein)
- ELF5 (E74 like ETS transcription factor 5)
- EMC7 (ER membrane protein complex subunit 7)
- FGA (fibrinogen alpha chain)
- HLA-DRB6 (major histocompatibility complex, class II, DR beta 6 (pseudogene))
- HLF (HLF transcription factor, PAR bZIP family member)
- HLTF (helicase like transcription factor)
- LINC00574 (long independently transcribed non-coding RNA 574)
- OXCT1 (3-oxoacid CoA-transferase 1)
- P4HA2 (prolyl 4-hydroxylase subunit alpha 2)
- PHKB (phosphorylase kinase regulatory subunit beta)
- RAD50 (RAD50 double strand break repair protein)
- SMNDC1 (survival motor neuron domain containing 1)
- TAF1A (TATA-box binding protein associated factor, RNA polymerase I subunit A)
- TBXA2R (thromboxane A2 receptor)

Down-regulated or lower (23):
ACTB, AKAP13, AKIRIN2-AS1, AKR1A1, AMD1, APBB2, BBIP1, BCL6, BLK, CD7, CES3, DUSP3, GRM4, HFE, IPPK, KLHL27, MYL9, PHC1, PLA2G2E, PSMA7, RUVBL1, TGFBR2, TM9SF3

Gene list: CPC008 PC3 24H-BRD-U88878891-10.0
